Gene set: CPC009 MCF7 24H-salmeterol-10.0
Species: Homo sapiens
Database: Enrichr library LINCS L1000 Chem Pert
Set type: genes differentially expressed after treatment with a drug or compound
Resource: https://clue.io/

Up-regulated or higher (74):
- ACTL7A (actin like 7A)
- ADA (adenosine deaminase)
- ADAM23 (ADAM metallopeptidase domain 23)
- ADCYAP1 (adenylate cyclase activating polypeptide 1)
- ADH5 (alcohol dehydrogenase 5 (class III), chi polypeptide)
- ALPG (alkaline phosphatase, germ cell)
- ANKRA2 (ankyrin repeat family A member 2)
- APEH (acylaminoacyl-peptide hydrolase)
- APOBEC3A (apolipoprotein B mRNA editing enzyme catalytic subunit 3A)
- ARHGAP35 (Rho GTPase activating protein 35)
- ARHGEF10 (Rho guanine nucleotide exchange factor 10)
- ART3 (ADP-ribosyltransferase 3 (inactive))
- ASMTL (acetylserotonin O-methyltransferase like)
- ATG12 (autophagy related 12)
- ATN1 (atrophin 1)
- ATP6V1E1 (ATPase H+ transporting V1 subunit E1)
- AVP (arginine vasopressin)
- BHLHE40 (basic helix-loop-helix family member e40)
- BNIP3 (BCL2 interacting protein 3)
- C1orf56 (chromosome 1 open reading frame 56)
- CACNG4 (calcium voltage-gated channel auxiliary subunit gamma 4)
- CCKAR (cholecystokinin A receptor)
- CDK6 (cyclin dependent kinase 6)
- CFH (complement factor H)
- CIZ1 (CDKN1A interacting zinc finger protein 1)
- CLCN3 (Cl-/H+ antiporter 3)
- CLEC16A (C-type lectin domain containing 16A)
- CLEC4M (C-type lectin domain family 4 member M)
- CLTA (clathrin light chain A)
- CYP1A2 (cytochrome P450 family 1 subfamily A member 2)
- DERA (deoxyribose-phosphate aldolase)
- DPY19L4 (dpy-19 like 4)
- EIF4E (eukaryotic translation initiation factor 4E)
- ERBIN (erbb2 interacting protein)
- FASTKD1 (FASTK mitochondrial RNA regulator 1)
- FGA (fibrinogen alpha chain)
- GAPDH (glyceraldehyde-3-phosphate dehydrogenase)
- GLRX (glutaredoxin)
- GRK6 (G protein-coupled receptor kinase 6)
- IDUA (alpha-L-iduronidase)
- IGFBP6 (insulin like growth factor binding protein 6)
- IMPG1 (interphotoreceptor matrix proteoglycan 1)
- INTS9 (integrator complex subunit 9)
- ISYNA1 (inositol-3-phosphate synthase 1)
- ITGA4 (integrin subunit alpha 4)
- ITPK1 (inositol-tetrakisphosphate 1-kinase)
- MAOA (monoamine oxidase A)
- MBNL1 (muscleblind like splicing regulator 1)
- NPRL3 (NPR3 like, GATOR1 complex subunit)
- NR0B1 (nuclear receptor subfamily 0 group B member 1)
- NR4A1 (nuclear receptor subfamily 4 group A member 1)
- NRG1 (neuregulin 1)
- NUCB1 (nucleobindin 1)
- OLFML2B (olfactomedin like 2B)
- OTOF (otoferlin)
- PIP4K2C (phosphatidylinositol-5-phosphate 4-kinase type 2 gamma)
- PPP6R1 (protein phosphatase 6 regulatory subunit 1)
- PRAF2 (PRA1 domain family member 2)
- PRR5 (proline rich 5)
- PTMA (prothymosin alpha)
- RAB11FIP2 (RAB11 family interacting protein 2)
- RABGAP1 (RAB GTPase activating protein 1)
- RENBP (renin binding protein)
- SIGLEC8 (sialic acid binding Ig like lectin 8)
- SNHG20 (small nucleolar RNA host gene 20)
- SPICE1 (spindle and centriole associated protein 1)
- TBC1D1 (TBC1 domain family member 1)
- TCF20 (transcription factor 20)
- TPI1 (triosephosphate isomerase 1)
- ULK2 (unc-51 like autophagy activating kinase 2)
- XPNPEP1 (X-prolyl aminopeptidase 1)
- ZKSCAN5 (zinc finger with KRAB and SCAN domains 5)
- ZNF629 (zinc finger protein 629)
- ZWINT (ZW10 interacting kinetochore protein)

Down-regulated or lower (125):
AASDHPPT, ABCG4, ACAT2, ACRV1, ADAM10, ADM, ADRB2, ADSS2, ALOXE3, ANG, ANK2, ANKRD40, ANXA3, ARHGAP33, ARHGAP35, ARHGEF18, ARIH2, ASIC2, ATG9A, ATN1, BACE2, BAD, BAHD1, BCAT1, BLVRA,
BOP1, BTF3, C2CD2, C6orf62, CASKIN2, CASP2, CCHCR1, CD207, CD40, CD7, CDC23, CDC6, CDK19, CEACAM1, CEP83, CIRBP, CISD1, CLCN6, CLPTM1, CLUL1, COASY, COPS8, COPZ1, CREB3L1, CREBBP,
CREBZF, CSGALNACT2, CTSD, CXCL13, CXCR3, DBR1, DDX27, DENND3, DLEC1, DNAJC2, DOCK6, DPM3, DUSP3, DUSP4, EBF2, EBP, EN1, EPB41L1, ETF1, EXOC6B, FAM215A, FBXL15, FGFR2, FMO2, FOXA2,
GABBR2, GABRQ, GALNT1, GAPDH, GART, GFI1B, GLUD1, GRM2, H2AC11, H2AP, HADH, HADHB, HMGCR, HMGCS1, HOXD10, INPP1, KHDC4, LINC00588, LSR, MAPKAPK5, METRN, MRPS16, MTCL1, NOP16, NRSN2,
NRTN, NSUN6, OPLAH, OXA1L, PGRMC1, PIN1, PSME3IP1, PYGL, RAB4A, RAI14, RETREG2, RXYLT1, SLC25A14, SMIM7, SOCS2, TFDP1, TICAM1, TMCO1, TPD52L2, TSEN2, TSPAN6, WASHC4, WIPI1, ZDHHC6, ZNF586
